Set: BRD-K34169251
Species: Homo sapiens
Database: Harmonizome dataset LINCS L1000 CMAP Chemical Perturbation Consensus Signatures
Set type: small molecule perturbation
Association: gene-small molecule associations by differential expression of gene following small molecule perturbation
Measurement: gene expression by L1000 assay

Increased expression (349):
H1-5, FAM234B, MCHR1, ATAD5, UBE2L3, SNRPD3, H1-4, COASY, TRIM14, RTCB, HOXC11, ZNF471, TOP3B, B3GALT1, CRYBA1, TRNAU1AP, H3C1, EIF2B3, TBX5, IFNA2, FAM120C, PDE12, BCS1L, XPO4, KCNV2,
KLRG1, KCNE1, HNF4G, H4C7, DRG1, TXLNG, PKD2L2, RPS6KA6, H2BC14, CABIN1, BTNL2, H2BC17, CS, POU2F3, SLC5A6, CA5A, SUV39H2, EPHA5, MCRS1, PPM1F, KIF18B, SYNCRIP, RANBP1, BCO1, DIDO1,
SYCE1L, TCN2, CHST10, COQ6, MGAT4C, PIAS1, MDM4, SCN8A, HMGXB3, THAP7, DOT1L, GLCE, GALR3, EPB41, FNTB, LINC00474, P2RY4, WNT1, ABCC6, SMAD5-AS1, MCM10, SEC14L1P1, PHKA1, UQCR10, SULT1B1,
EPHB1, RFNG, PTTG2, MLNR, TMEM147-AS1, CDY1, GIP, ZNF675, MAPK1, KREMEN2, LINC01587, POP1, ATP1B2, PDE6C, SRSF7, TXN2, HCN4, CCNK, HOXB9, SBSPON, TP53AIP1, BAZ1B, DPEP2, PDC, NPLOC4,
B3GALT5, GRM2, MTRF1L, GGA2, DHFRP3, IL10RA, NDUFA2, METTL16, H2BC3, FANCC, NECAP2, MC3R, TAF12, GPATCH4, MC5R, KPNA6, EPHB4, THOC5, POLE, NEU3, SRRD, LINC00939, PTGES3, ZBTB33, ANKRD40CL,
AGRP, SNHG3, GRID2, PKMYT1, SPECC1L, SZRD1, TRMT2A, KAT2A, TNP2, PREB, ATP8B4, AZGP1P1, EIF3K, FHOD1, PDK2, RAD51C, UTF1, MAGIX, ADAM11, RABEP1, ST8SIA2, POLR2D, RUNX2, KIAA1549L, SSX2IP,
CENPA, BLM, ZNF215, IFNA8, MCF2L2, ZNF207, RARS1, KLHL18, SPC25, ADRM1, VENTXP1, HTR4, TACO1, OR10J1, RAB9BP1, AFF3, PRODH, FOXC2, ANGPT4, ASCL2, FOXD3, RAD54L2, CALML5, CDK5RAP1, RBMS2,
IPO13, H4C1, H2AC14, CLCA3P, PXMP4, PAX3, ZNF780B, HEXA-AS1, HARS1, TRMU, TLX3, DGCR8, DSCR4, OR2J3, MLN, COL19A1, OMP, DHX35, YWHAH-AS1, AQR, PMFBP1, HNRNPA3P1, FAM20B, COMT, SSTR1,
PTCD3, OPRM1, PARP11, OR10H2, CCDC82, PIN4, NPAP1, TEX12, PAX4, TTLL4, NIF3L1, FPR3, FGF2, ZMAT5, UTP6, SIDT1, GPLD1, GUCA2B, POU4F3, SERHL2, GOT2, CIAO3, SNRPA, HOXA2, CHRNA6,
NPHP1, MRPS14, DGKE, LARP4, UCKL1, PTPRK, TUBAL3, ROCK2, TIMM8A, RXRG, LORICRIN, PBOV1, SLC26A3, KIR2DL4, ZNF204P, EPB41L4A, HRH4, CST5, CDON, AGBL3, E2F4, PPIL2, PHF10, UFC1, CSF3R,
ADRA1B, PRDM13, EMC1, SLC16A10, DDX23, MCAT, MTNAP1, SFXN1, SLC26A10P, POU1F1, SIRT4, GPSM3, SCNM1, MRNIP, CSTF2, CHRM2, TAS2R3, TRAF3IP3, KRTAP2-4, NUP62CL, OTUB1, IL13RA1, RBFOX2, PCBP2, RPA4,
ALOX12B, CRKL, USH2A, NFX1, ARSB, SLC25A42, APOC1, FKBP4, NSUN5, SLC47A1, RPL10, H1-3, FBXO41, PDE11A, POLG2, CACNA1E, ZNF41, KIF13A, CRYGA, RDH5, RARS2, OR2W1, SNAP29, PITPNM3, IL9,
BRCA2, CCR4, GPD1, NOL9, AP4E1, TBX1, C1orf21, ADAMTS20, ORC1, BFSP2, CTAGE11P, INPP5J, MRPL35, MTNR1B, ADAM7, CNGA1, ZNF335, KRTAP4-7, PSMB3, HTR7P1, ZNF324, BNIP1, GPS1, TARBP2, NETO2,
SETMAR, THRB, ZNF674, SMR3B, ADAM22, GS1-600G8.3, PAPOLB, ARHGAP25, NR2C2, CAMK1G, CACNA1F, SLC8A1, NRAP, PURG, GUCY2D, SEC14L2, SYTL2, H2AC13, RPA2, PEX11A, EDN3, TAB1, COL9A3, HRK

Decreased expression (194):
ZNF768, VAPA, RAB2A, TRIB1, ERO1A, UFL1, SH3YL1, LAMB3, ABI1, DSC2, PSMG2, SLC12A8, LAMC2, ARL4D, RRAGC, ZBTB43, RETREG2, PRSS1, CCNG2, HEY2, PDGFRA, PLLP, AHR, IER3, PSG7,
HIVEP2, MAFF, BTN2A3P, NAMPT, MAP1LC3C, RBBP8, LAT2, GNA15, CMTM6, CDKN2D, NFKBIA, SOX4, YES1, TSPAN14, SOS2, BHLHE41, IPCEF1, TWF2, KCTD7, BCL10, CPNE3, NFAT5, UPK3B, PNMA1, RALBP1,
TNFRSF14, VPREB1, MEX3C, HIF1A, EML2, PTPN2, AFG3L2, NPC1, SASH1, SPINT1, ENTPD4, PTGER4, MARCKS, BBC3, FAM131A, FAM3C, GAB2, CHMP1B, KMT5B, DEFB1, SNAPC1, METRN, UNC13A, CLDN16, H6PD,
KIF3C, MFGE8, KIF3A, CHSY1, CYTH3, TMSB4Y, MEF2D, CBLB, BICD1, CCND1, UGCG, ARID4A, ELF4, ZNF443, ENC1, STX11, NRIP1, PTGES, TCEAL4, GPR183, CTSL, S100A6, NR1D2, STK17A, CXCL2,
PRMT2IP, FGL1, LPIN2, ELOVL1, IQCC, CRYAB, ASRGL1, CSF3, SPAG16, CNKSR1, RAP2B, CRISPLD2, NFIL3, MPZL1, CELF3, CD200, TASL, TJP3, RAB8B, GOLGA2, FOSL2, TMED5, MAVS, LRRC40, LAPTM4A,
RNLS, AMOTL2, ELAVL3, RND3, AHCYL1, RAP2A, ALDH1A3, ELF3, LYPD1, RASSF9, LAMA2, TICAM1, DUSP5, PDIA3, SLC30A9, ZNF135, LAMP2, THAP9-AS1, EMD, ITGA2B, IL36A, CDK14, ADAMTS1, ACSBG2, RIPK2,
IRS1, DAG1, BCL2L2, NXF3, BCL6, SIAH1, TBL2, TXNRD1, FBXO34, MGAT2, EGFR, STK17B, LRP4, ZC2HC1A, CDC42EP3, USP32P2, PTPN6, THOC1, VCAN, RDH11, CHST2, MAGEH1, SLC67A1, RALA, CXCL8,
IRF1, CAMLG, WIPI1, TMEM260, GRHL2, ACTB, PKN1, LMCD1, FRMD4B, NDUFV1, PHLDA2, MSL3, MNT, CLDN4, PTBP2, EIF4A2, RNMT, STAC, BLTP1
